SA-1922927
Homo sapiens, Enrichr library LINCS L1000 Chem Pert Consensus Sigs

Set type: genes differentially expressed after treatment with a drug or compound
Resource: https://maayanlab.cloud/sigcom-lincs/#/Download

Up-regulated or higher (246):
A2M ACE2 ACOT7 ACOX2 ACP5 ACYP2 ADGRG6 ADIRF AGT AHCY AK4 AKAP12 AKR1C1 AKR1C2 ALB AMD1 AMDHD2 AMMECR1 AOC1 AP1S1 APOA1 APOD APOH AQP3 AREG
ARHGEF3 ARMCX1 ATP1B3 ATP2A3 ATP2B1 AZGP1 BBX BEX1 C4BPA CA2 CALD1 CAMK2N1 CARMIL1 CD40 CD44 CD52 CDC25B CDK5R1 CEACAM5 CEACAM6 CHGB CHRDL1 CIAO3 CKS2 CLIC4
COBLL1 COL4A5 CORO1C CPE CPS1 CRABP1 CRABP2 CRYM CSRP1 CTSC CXADR CXCL14 CXCL8 CYBA CYP4B1 DKK1 DKK3 DMBT1 DNAJB1 DNAJC6 DOK5 DSP DST EDN3 EGF
EIF5A EIF5B ELF5 EMP1 EMX2 EPCAM ESR1 ESRP2 ETS1 FABP1 FCRL2 FEZ1 FGA FKBP5 FOLR1 FXYD3 GCNT3 GDF15 GGH GOLGA8H GOLT1B GPM6B GPNMB GPR37 GPRC5A
GPX2 GSN GTF2H5 HACD2 HDAC9 HGD HOPX HPD HPGD HSD17B6 HSPA2 HSPB1 HSPH1 HYAL1 ID4 IFI6 IGFBP2 INA INSM1 IRF8 ISG20 ITFG1 ITGAE KCNF1 KCNN4
KLF6 KRT13 KRT15 KRT19 KRT6B KRT8 LAP3 LCN2 LDOC1 LSM5 LXN LYN MAOA MAP7 MBD2 MFSD12 MINPP1 MISP MOXD1 MS4A1 MT1E MT1F MT1G MT1H MT1HL1
MT1M MT1X MT2A NEBL NFASC NFATC3 NFKBIB NQO1 NR2F2 NRCAM NUDT9 OLFM4 ORM1 OSBPL10 P2RX5 PAX5 PCP4 PCSK1N PDCD4 PEG10 PEG3 PERP PGLS PIR PLA2G15
PLIN2 POLE2 PON2 PRPF40A PTPRN2 PTPRO QDPR RAB21 RAB25 RGS4 RIMBP2 RND3 RNF128 RNF43 ROBO1 RRS1 RTN1 S100A14 S100A6 S100A8 S100P SCAND1 SCG2 SCG5 SCRG1
SELENBP1 SELENOP SERPINA3 SFN SFRP1 SFTPA2 SFTPB SFTPC SFTPD SGK1 SGPP1 SH3YL1 SLC15A2 SLC30A1 SLC5A6 SLC6A14 SNAP25 SOCS2 SPATA2L SPATS2L SPINT2 SPOCK1 STMN2 STMN4 SYT1
TACSTD2 TARP TBX2 TCF21 TCL1A TDRD12 TEX10 TF TFAP2A TFPI THOC7 TP53I3 TPD52L1 TSKU TSPAN6 TXN TXNDC9 UMOD VAMP8 VSNL1 ZNF91

Down-regulated or lower (243):
PTGER2, CD14, RPS6KA5, CLEC2B, NLRP2, FUCA1, OLFML2B, CBS, NID2, ATP6V1D, ZBTB18, C5AR1, BCL11B, NRBF2, PGF, NRN1, AMPD1, TSPYL5, PRKCA, HAL, TACC3, SLC25A46, GASK1B, NIPSNAP2, CHST15,
BCL6, EEF1D, MARCKSL1, CLEC5A, TREM1, SNRPB, HLA-DQA1, HAS2, RP2, RRAGD, ITM2A, SAMM50, ADA, OLFML2A, LIN28A, CD96, SELE, UCKL1, SMCO4, BCL10, HSD17B11, DIAPH1, SERPINB3, ELK3, TLR2,
VWF, MYL1, CSTF2T, PKM, COMP, STAB1, CSRP3, PACSIN2, NR1H2, PDE4A, CAV2, CD93, EPHA3, APBB2, LRIG1, DLD, DGKD, NDUFA6, PER1, APOLD1, EIF4H, S1PR1, EIF1AY, FYB1, EGLN3,
CRKL, NAV3, VIM, YTHDF1, DENND3, CSF1R, KDM5D, KCNK1, SLC29A1, TNFAIP2, TTN, GIMAP6, PLAT, ZNF217, GPRC5B, GAL, CRISPLD2, SIRT1, AASS, AURKB, CPB1, CYC1, DLK1, COL5A2, UPP1,
EEF1A2, VNN1, GSTP1, ALOX5, VCAN, CALR, RPS4Y1, RPA3, LDHB, GPR183, RGCC, MYL2, ABCG1, RNF44, PRAME, TCN1, HIC2, AGTPBP1, SH3BP4, CLIP2, ZNF395, SLC39A14, LRRC17, LRRC15, SUN1,
ZNF22, ACTA1, LAPTM4B, NEK9, ACAD8, MYH2, OS9, HOXC6, GPX3, CD84, FOXN3, PDHA1, RNF4, TMEM184B, FHOD3, G3BP1, TNS3, MCTP1, PTP4A3, RIN2, CIB1, PRIM1, CCDC69, SOX11, MYBPC2,
GBP2, CSF2RA, TNNC2, SHB, NMU, VEGFC, PLVAP, PELI2, DMXL2, NCOR2, CHMP4A, PLAAT3, SSBP3, CST7, LOXL2, GRAMD4, MAGEA4, CSF2RB, ENO3, INHBE, SMPX, ATP2A2, MB, IGFBP4, HCLS1,
SUSD5, MAGEA3, PRKAR2B, SPARC, PPM1F, GPR65, HLTF, IFNAR1, KLHL21, GFRA1, AUTS2, SNX10, RFC2, ARHGDIB, CKM, SORL1, CANX, RORA, TFPI2, ZDHHC4, GIMAP4, PER3, ZEB1, PGGHG, CEBPB,
TKTL1, SIRT3, ANGPT2, KLHL41, PDGFD, SLC22A4, DDR2, HIP1, SLC12A7, QKI, FCGR3B, HYOU1, CXCL5, MERTK, AMPD3, MET, GJA1, EIF2AK1, ATP11B, C3AR1, EVI5, ADGRF5, KCTD12, CX3CR1, TLR4,
APOBEC3A, CHAC1, PTPRE, PAEP, ABCC3, NQO2, BCAT1, CHN1, HNRNPA1, ACTN2, ARHGEF6, TNFRSF10B, FNDC3B, EIF1, STC1, ACADVL, MAML1, MN1
